Gene set: betahistine-6611
Species: Homo sapiens
Database: Harmonizome dataset CMAP Signatures of Differentially Expressed Genes for Small Molecules
Set type: small molecule perturbation
Association: gene-small molecule associations by differential expression of gene following small molecule perturbation
Measurement: gene expression by microarray

Increased expression (99):
ACKR5, ACSM3, ADARB1, ALDH1L1, ARHGAP22, ARVCF, BAAT, BMP8B, BTG2, C1orf116, CACNA2D2, CACNB1, CASP4, CD300A, CHST1, CRKL, DENND2A, DHODH, DHRS9, DLG3, DMP1, DNAJB5, DOCK6, EDIL3, EGR1,
EML2, ERCC2, ERG, FLT1, FOLR2, FUS, GLB1L, GNG4, GRM6, HEMK1, HIPK3, HOXC10, HOXC5, ICA1, ICOSLG, IGFBP1, IL13, KALRN, KCNAB1, KCNJ5, KCTD14, KIDINS220, KIFC3, KLK7, KLRG1,
KRT7, LOC57399, LOX, LTBP4, LY6G6C, MC2R, MERTK, MTMR7, NOL10, NPAS3, NPY6RP, OR12D2, PAPPA2, PAX2, PBOV1, PFKFB4, PLK4, PODXL2, POU6F1, PTGDS, PVR, RAPGEF5, RUNDC3B, RUNX1T1, SAMD4A,
SELL, SEMA7A, SERPINB3, SETD1A, SIRT4, SLC10A1, SLC12A4, SLC9A7, SOS2, SPART, SPATA6, SSTR4, TEX13A, TLK1, TMPRSS4, TNFSF10, TSC22D2, UPK2, WDR25, ZFPL1, ZNF215, ZNF235, ZNF254, ZNF573

Decreased expression (98):
- AGO4 (argonaute RISC component 4)
- AKR1B1 (aldo-keto reductase family 1 member B)
- AKT1 (AKT serine/threonine kinase 1)
- AP1B1 (adaptor related protein complex 1 subunit beta 1)
- ARMCX4 (armadillo repeat containing X-linked 4)
- BAHCC1 (BAH domain and coiled-coil containing 1)
- CAPN15 (calpain 15)
- CAPN5 (calpain 5)
- CARD8 (caspase recruitment domain family member 8)
- CBX4 (chromobox 4)
- CCT6B (chaperonin containing TCP1 subunit 6B)
- CDH7 (cadherin 7)
- CPEB1 (cytoplasmic polyadenylation element binding protein 1)
- CPPED1 (calcineurin like phosphoesterase domain containing 1)
- CST1 (cystatin SN)
- CWF19L1 (CWF19 like cell cycle control factor 1)
- CYBRD1 (cytochrome b reductase 1)
- DBF4B (DBF4B-CDC7 kinase regulatory subunit)
- DEAF1 (DEAF1 transcription factor)
- DLK2 (delta like non-canonical Notch ligand 2)
- DNAH17 (dynein axonemal heavy chain 17)
- DSPP (dentin sialophosphoprotein)
- DUSP8 (dual specificity phosphatase 8)
- ERCC4 (ERCC excision repair 4, endonuclease catalytic subunit)
- FCGR2A (Fc gamma receptor IIa)
- FLT4 (fms related receptor tyrosine kinase 4)
- FSD1 (fibronectin type III and SPRY domain containing 1)
- GIT1 (GIT ArfGAP 1)
- GMEB1 (glucocorticoid modulatory element binding protein 1)
- GUCY1B2 (guanylate cyclase 1 soluble subunit beta 2 (pseudogene))
- HAMP (hepcidin antimicrobial peptide)
- HDAC7 (histone deacetylase 7)
- HSPA1L (heat shock protein family A (Hsp70) member 1 like)
- IFT54 (intraflagellar transport 54)
- IL7R (interleukin 7 receptor)
- KIF13B (kinesin family member 13B)
- KPNA5 (karyopherin subunit alpha 5)
- LAMC3 (laminin subunit gamma 3)
- LPAR4 (lysophosphatidic acid receptor 4)
- LRIG2 (leucine rich repeats and immunoglobulin like domains 2)
- LYRM9 (LYR motif containing 9)
- MAGEF1 (MAGE family member F1)
- MAP3K20 (mitogen-activated protein kinase kinase kinase 20)
- MBL1P (mannose binding lectin 1, pseudogene)
- MFSD6 (major facilitator superfamily domain containing 6)
- MGP (matrix Gla protein)
- MTG1 (mitochondrial ribosome associated GTPase 1)
- MXD3 (MAX dimerization protein 3)
- NBEAL2 (neurobeachin like 2)
- NDP (norrin cystine knot growth factor NDP)
- NKX3-2 (NK3 homeobox 2)
- NTSR1 (neurotensin receptor 1)
- NUP62CL (nucleoporin 62 C-terminal like)
- OPA3 (outer mitochondrial membrane lipid metabolism regulator OPA3)
- PCOTH (prostate and testis expressed opposite C1QTNF9B and MIPEP)
- PDE6C (phosphodiesterase 6C)
- PLEKHO1 (pleckstrin homology domain containing O1)
- PLXNB3 (plexin B3)
- POLL (DNA polymerase lambda)
- PWAR5 (Prader Willi/Angelman region RNA 5)
- RAB3B (RAB3B, member RAS oncogene family)
- RAB3IL1 (RAB3A interacting protein like 1)
- RAI2 (retinoic acid induced 2)
- SCN10A (sodium voltage-gated channel alpha subunit 10)
- SIX3 (SIX homeobox 3)
- SLC12A9 (solute carrier family 12 member 9)
- SLC5A2 (solute carrier family 5 member 2)
- SLC9A2 (solute carrier family 9 member A2)
- SMARCD3 (SWI/SNF related BAF chromatin remodeling complex subunit D3)
- SNAPC2 (small nuclear RNA activating complex polypeptide 2)
- SPAG7 (sperm associated antigen 7)
- STARD3 (StAR related lipid transfer domain containing 3)
- STX1A (syntaxin 1A)
- SULT1A1 (sulfotransferase family 1A member 1)
- SYNE3 (spectrin repeat containing nuclear envelope family member 3)
- SYNPO (synaptopodin)
- TBC1D17 (TBC1 domain family member 17)
- TFAP4 (transcription factor AP-4)
- TIMM50 (translocase of inner mitochondrial membrane 50)
- TM7SF3 (transmembrane 7 superfamily member 3)
- TMEM212 (transmembrane protein 212)
- TNFRSF14 (TNF receptor superfamily member 14)
- TRAIP (TRAF interacting protein)
- TRIM66 (tripartite motif containing 66)
- TRMT9B (tRNA methyltransferase 9B (putative))
- TRPC5 (transient receptor potential cation channel subfamily C member 5)
- TRPM4 (transient receptor potential cation channel subfamily M member 4)
- TRPV6 (transient receptor potential cation channel subfamily V member 6)
- UNC119 (unc-119 lipid binding chaperone)
- USB1 (U6 snRNA biogenesis phosphodiesterase 1)
- USP5 (ubiquitin specific peptidase 5)
- VARS1 (valyl-tRNA synthetase 1)
- YJU2 (YJU2 splicing factor homolog)
- ZBTB22 (zinc finger and BTB domain containing 22)
- ZNF385D (zinc finger protein 385D)
- ZNF428 (zinc finger protein 428)
- ZNF510 (zinc finger protein 510)
- ZNF574 (zinc finger protein 574)
